Organism: Homo sapiens
Source: Harmonizome dataset LINCS L1000 CMAP CRISPR Knockout Consensus Signatures
Set type: gene perturbation
Association: gene-gene associations by differential expression of gene A following perturbation of gene B
Measurement: gene expression by L1000 assay

Increased expression (249):
LTF MGP SFRP1 PCDH9 ADGRL2 MAGEA3 RGS5 ZMIZ1 MAGEA12 MNAT1 AKAP12 ID4 RARRES1 SPARCL1 ANKRD10 DMD GATM NRN1 SPRY2 TCF4 IFRD2 MYO5C STC1 CSRP2 BEX1
CHRDL1 KRT14 CCP110 SDC2 ALDH1A1 PCNA DZIP1 WWTR1 FABP7 COL9A3 NOP56 PWP1 NEBL ZNF281 EDNRB HLA-DPA1 PMP22 NRCAM POSTN USP11 PLPP3 CES1 KLF5 BRD4 MAGEA4
GAB2 SRSF1 MACF1 EHD3 EIF6 PPP2R5E MEOX2 FAM107A RFC5 CHPT1 RXYLT1 ENPP2 TCF12 ITGA6 TPPP3 PDZD2 SRSF5 CHI3L1 AKR1C3 CHST11 ANXA3 TNC SNX10 CNOT4 ARG2
AOC3 PNN CYFIP2 ELF1 PLTP GRIA2 GNAS HMGCS1 CYP4B1 RNF130 TSPAN7 ANK2 EMX2 NCK1 BBOX1 RBMS1 CHST2 NHERF1 DOCK9 NME4 GPNMB FERMT2 TBX2 HEATR1 ETV5
PNMA8A RPS4Y1 AGPAT5 LEF1 PRRX1 B3GNT2 SUV39H1 FBLN5 NAA15 SLC4A4 LRIG1 SMC1A CEP15 ELMO1 GGH RGL1 MID1 SNAPC1 PDE4B TIMP3 IL33 GPX3 CHD7 CLU KANK1
CD163 CYP26B1 FABP5 EGFL6 VWF DAAM1 DDR2 NAP1L3 NDC80 AGAP1 PTPRZ1 PEBP1 PPL NES FGF9 CCN2 IRAK1 AZGP1 TLR4 NUDT15 S100A9 S100A12 CLIC5 MTHFD1 HMGN3
ELF5 SLC26A2 GPHN FMOD SLIT2 EPS8 NPL PUM2 DSC2 GAS1 GLUL THOC2 CHI3L2 TMEM47 ZBTB38 STK26 ADAMTS1 ARHGEF3 NID1 HNRNPA1 THSD7A KRT15 TMCC1 SERPINB3 ZNF750
SPRY1 B4GALT6 KIF5B MX1 CRYAB ZNF185 ESF1 HSPB8 TCF7L1 NDRG2 FLT1 IQGAP2 MCM10 CENPE FASTKD5 EMP2 ARHGAP44 ECHDC1 PODXL AKAP11 CA2 CYB5R2 C5AR1 IMPDH2 HSD17B4
MEN1 ACSL3 CDH5 BPTF CHEK1 BGN FHL1 CYP4F3 IFT57 DACT1 PUF60 ADGRG1 IGLL1 AASS GRK5 CAPN7 NFIB HEY2 MCAM ZBTB1 KIF15 CADPS2 NCOA6 HNRNPA2B1 UBXN7
CCDC86 CREB3L2 SPRY4 MSMB ZEB1 HSPA4L CXCL12 SAV1 DRC9 SNHG14 MCM5 YME1L1 RASA4 TACC1 NNT PSCA CD14 PBX1 IGFBP5 CD74 TMSB15A GSPT2 WBP4 LRRFIP1

Decreased expression (249):
AMIGO2, MICAL2, DLK1, BIRC2, LAPTM4B, NVL, LCN2, DNAJC12, IFI6, ASS1, CXCL8, TXNDC9, P4HA1, THBS1, DEGS1, VAMP8, UQCR11, BASP1, FTH1, RGS10, SRGN, EPCAM, CNIH4, GNG10, SCGB2A2,
CAMK2N1, ECI2, DUSP3, EIF5A, TIMM8B, PLAU, COL4A5, TMEM14B, LGALS13, BIK, GNLY, CKS2, GALNT7, SUPV3L1, PHTF2, KLF10, PARK7, NKG7, QSOX1, E2F2, FST, TMC5, UROD, HOMER3, SST,
SERPINB6, MDK, EVI2A, HMGB3, H2AC6, PON2, PRPF4, DNAJC15, ACOT9, TTC38, NEU1, LPCAT1, TXNIP, PRDX4, GSTM3, AKR7A3, PTK7, NLRP2, SCG5, HOPX, GPX1, MEX3D, SAT1, MXRA7, IL7R,
RAMP1, SLC30A1, TUBB2A, QPRT, IKBKE, AQP3, MBL2, SCGB1D2, PPBP, SERPINH1, RRAS2, MLPH, CASP8, PDZK1IP1, CTNNAL1, NQO2, NPTX1, MB, JPT1, DSP, AP2B1, SIK1, PHLDA2, LGALS1, SDF4,
COMMD9, SLC44A4, XIC, FBXO28, BIRC3, ZNF160, IL10RA, ABCC4, CST7, NOTCH2NLA, POLE3, YTHDF1, KLRK1, TKTL1, RPL36, S100A10, PAEP, APOC2, COMMD3, BIN1, TFF3, ATP8B1, AAMDC, PRSS21, TUFT1,
MMP12, PPP3CB, CCL20, NRGN, ABCC3, JCHAIN, CASP10, TOX3, OAZ1, CD8A, RPS5, CD48, IFITM1, WFDC1, SIX2, EGR3, GUK1, ISG15, SIRT3, PBLD, DCTN3, PPIE, CCNB1, PRKAR2B, NRIP3,
MBOAT7, NNAT, MMP13, GREM1, SFXN3, PTP4A1, RNASET2, NDUFB5, ZBTB20, CYB5R1, BCL11A, STX8, RTN2, ENPP1, CCL5, HAMP, HSDL2, ITGB1BP1, EMC3, PRKCI, CREB3L1, IFT20, TRAPPC2L, STYXL1, TFPI2,
LST1, AREG, ABHD17A, RER1, RCAN1, AGPAT2, RAB6A, ALAS2, TYROBP, LPAR1, UBE2E3, GPX4, PLA2G12A, ENDOD1, CHST15, SDS, LMAN2L, ITGAV, SARS1, P4HB, CLCA1, NUSAP1, CD1C, NDUFB2, PIN1,
NNMT, ARPC4, ECM1, TMEM59, NBL1, TAOK1, DYNLT1, C1orf54, UPP1, SAR1A, ZNF593, ATP5IF1, HOXB5, SYNGR2, ABHD4, EPB41L4B, GABARAPL1, MARCKS, HAL, COL10A1, RAD23B, TTC19, CDH1, FOXA1, SEC23A,
NMU, BPIFA1, NDUFB7, STAT4, COA3, PLAAT4, NDUFB1, AK1, LGALS2, GPRC5C, SRPK1, XCL1, LRRC17, SPDEF, PADI2, ABCC10, SAR1B, MMD, EIF4E2, GOLM1, LGALS3, CHAC1, UBB, PEG10

Set: OGFR
opioid growth factor receptor. The protein encoded by this gene is a receptor for opioid growth factor (OGF), also known as [Met(5)]-enkephalin. OGF is a negative regulator of cell proliferation and tissue organization in a variety of processes. The encoded unbound receptor for OGF has been localized to the outer nuclear envelope, where it binds OGF and is translocated into the nucleus. The coding sequence of this gene contains a polymorphic region of 60 nt tandem imperfect repeat units. Several transcripts containing between zero and eight repeat units have been reported. [provided by RefSeq, Jul 2008] (NCBI Entrez Gene Database, 11054)
Link: https://ncbi.nlm.nih.gov/gene/11054
